Organism: Homo sapiens
Source: Harmonizome dataset CM4AI KOLF21J CRISPRi Gene Perturbation Atlas
Set type: gene perturbation
Association: gene-gene perturbation associations by differential expression of gene A following perturbation of gene B
Measurement: gene expression by RNA-seq

Increased expression (215):
MEIOSIN ZNF396 P2RY6 AKR1C2 SRGN HUS1B TMEM45B ALDH3B1 SOX18 TNFSF15 CHRDL2 RABL2B RGPD1 RGS8 ABCA4 MMP20 DHPS UFD1 SQOR LOC124903372 VEGFD SPDYE4 BLK OR4F17 XAF1
SCN2B ZDHHC7 GNLY ENTHD1 GPR151 CD160 PRICKLE4 SPATA31A6 MUC5B PDE7B GFAP RGPD3 LGI1 PNOC TREML2 CRYGB ATOH7 KRT77 SPNS2 ZNF558 SIGLEC1 LRG1 XCL1 ASB12 SNAP23
CCDC85B REN SPRR1B ATOH1 ROBO4 ZC3H11C ZNF229 STX11 CEACAM8 TMPRSS3 ARMCX5-GPRASP2 ZNF705D GATA6 CLEC6A NPIPB7 ACER1 MYH7 PNMA6E WASL-DT SMIM45 CLEC20A RTL5 ALDOB GBP4 GBP6
GPX5 OR2D3 TARM1 LGALS7B STAM CFHR1 SIX3 HLX HRH4 RNF17 SLC6A4 USP26 DRC5 EDAR OOSP1 GSC GRHPR MYH13 MSRB2 TPTE DMBX1 C10orf67 CYP2F1 SLC26A9 SAMD9
SULT1E1 SCNN1D LCN1 NOX3 BTNL8 CNTF NIM1K SYNGR4 FNDC9 FNDC1 NPPA PCDHGB5 NGB STAB1 PHOSPHO1 HMGCS2 SPATA4 KLK5 TTC16 KLK11 C8orf89 PLA1A ANKS4B HRCT1 COL17A1
ZC3H11D IFNL4 DRD3 DRD1 CGB7 AICDA MRPS11 ACSM1 DUS4L STOML3 BANF2 KLF2 TCN1 TRPM2 TRPM8 POU4F1 ASAH2 NRSN1 SRD5A2 CYP27B1 ETV2 ITIH2 ITGAD RAVER2 RNASE6
ABRACL SMCO3 COL5A3 NTSR2 TBC1D21 PSG9 CARD6 CDH22 FUT5 MYLK2 ERVV-1 LCP2 IRF2 CPQ SPDYE2B H3C1 SNTA1 CPZ PNMA6A FOXN4 EPHA10 VWF SYT1 RERGL RPL22L1
CAPZA2 MATK PDE4D NPHP1 RPRML LHX4 ANKMY1 RALGAPB AK2 ACTB PYCARD ADM5 LPO LRFN5 SENP6 THNSL1 PAICS FBXW10 ZBTB33 TRPC5 CAPN3 MGAM ZDHHC20 B4GALT1 UBE2J2
MPDU1 PPAT SFT2D1 PDIA4 TENT4A TNFRSF25 OAS3 ZNF77 PF4 GABARAP KCNJ11 NPTX1 SERTAD4 EBAG9 IP6K2

Decreased expression (87):
- ACACB (acetyl-CoA carboxylase beta)
- DUSP6 (dual specificity phosphatase 6)
- WIPF2 (WAS/WASL interacting protein family member 2)
- OR2A14 (olfactory receptor family 2 subfamily A member 14)
- CATSPER4 (cation channel sperm associated 4)
- DHRS4L2 (dehydrogenase/reductase 4 like 2)
- AMBRA1 (autophagy and beclin 1 regulator 1)
- PSD (pleckstrin and Sec7 domain containing)
- MBNL1 (muscleblind like splicing regulator 1)
- PREPL (prolyl endopeptidase like)
- SLC46A1 (solute carrier family 46 member 1)
- TNFAIP6 (TNF alpha induced protein 6)
- RRH (retinal pigment epithelium-derived rhodopsin homolog)
- SIRT1 (sirtuin 1)
- MTMR11 (myotubularin related protein 11)
- SAMD4B (sterile alpha motif domain containing 4B)
- PTPRJ (protein tyrosine phosphatase receptor type J)
- ITGA7 (integrin subunit alpha 7)
- ALG1L2 (ALG1 chitobiosyldiphosphodolichol beta-mannosyltransferase like 2)
- PPP1R13B (protein phosphatase 1 regulatory subunit 13B)
- NEMP1 (nuclear envelope integral membrane protein 1)
- FOXO3B (forkhead box O3B)
- SOWAHC (sosondowah ankyrin repeat domain family member C)
- SPTLC2 (serine palmitoyltransferase long chain base subunit 2)
- AHSP (alpha hemoglobin stabilizing protein)
- YTHDF1 (YTH N6-methyladenosine RNA binding protein F1)
- RBP5 (retinol binding protein 5)
- ADAMTS15 (ADAM metallopeptidase with thrombospondin type 1 motif 15)
- ORAI2 (ORAI calcium release-activated calcium modulator 2)
- PTGDS (prostaglandin D2 synthase)
- CD300A (CD300a molecule)
- PNLIPRP2 (pancreatic lipase related protein 2 (gene/pseudogene))
- SLC6A3 (solute carrier family 6 member 3)
- ATP2B3 (ATPase plasma membrane Ca2+ transporting 3)
- CLDN23 (claudin 23)
- SETX (senataxin)
- CFAP157 (cilia and flagella associated protein 157)
- PABPC1L2B (poly(A) binding protein cytoplasmic 1 like 2B)
- COX7A1 (cytochrome c oxidase subunit 7A1)
- DLK1 (delta like non-canonical Notch ligand 1)
- NTRK2 (neurotrophic receptor tyrosine kinase 2)
- CXCL13 (C-X-C motif chemokine ligand 13)
- IL4I1 (interleukin 4 induced 1)
- USF2 (upstream transcription factor 2, c-fos interacting)
- NAGLU (N-acetyl-alpha-glucosaminidase)
- NOX1 (NADPH oxidase 1)
- EBF3 (EBF transcription factor 3)
- CNGB3 (cyclic nucleotide gated channel subunit beta 3)
- PISD (phosphatidylserine decarboxylase)
- SMNDC1 (survival motor neuron domain containing 1)
- PCDHA11 (protocadherin alpha 11)
- TRIM7 (tripartite motif containing 7)
- NYX (nyctalopin)
- TNR (tenascin R)
- GOLGA8K (golgin A8 family member K)
- UPK1A (uroplakin 1A)
- POTEF (POTE ankyrin domain family member F)
- C16orf54 (chromosome 16 open reading frame 54)
- CHST5 (carbohydrate sulfotransferase 5)
- GPR78 (G protein-coupled receptor 78)
- HIRA (histone cell cycle regulator)
- CAD (carbamoyl-phosphate synthetase 2, aspartate transcarbamylase, and dihydroorotase)
- SERPINH1 (serpin family H member 1)
- CR1L (complement C3b/C4b receptor 1 like)
- TMEM11 (transmembrane protein 11)
- CERT1 (ceramide transporter 1)
- CCS (copper chaperone for superoxide dismutase)
- ZNF224 (zinc finger protein 224)
- LRRFIP1 (LRR binding FLII interacting protein 1)
- ZNF219 (zinc finger protein 219)
- UQCRC1 (ubiquinol-cytochrome c reductase core protein 1)
- TTLL3 (tubulin tyrosine ligase like 3)
- ARHGEF3 (Rho guanine nucleotide exchange factor 3)
- ZNF540 (zinc finger protein 540)
- VPS54 (VPS54 subunit of GARP complex)
- GTF3C5 (general transcription factor IIIC subunit 5)
- TEX9 (testis expressed 9)
- C19orf18 (chromosome 19 open reading frame 18)
- PDCD2L (programmed cell death 2 like)
- LMAN1 (lectin, mannose binding 1)
- PPP1R16A (protein phosphatase 1 regulatory subunit 16A)
- CTXN1 (cortexin 1)
- ZNF581 (zinc finger protein 581)
- OARD1 (O-acyl-ADP-ribose deacylase 1)
- SHOX (SHOX homeobox)
- PPP6R1 (protein phosphatase 6 regulatory subunit 1)
- ZNF546 (zinc finger protein 546)

Gene set: EDC3
enhancer of mRNA decapping 3. EDC3 is associated with an mRNA-decapping complex required for removal of the 5-prime cap from mRNA prior to its degradation from the 5-prime end (Fenger-Gron et al., 2005 [PubMed 16364915]).[supplied by OMIM, Mar 2008] (NCBI Entrez Gene Database, 80153)
